# BRD-K38477985_-666_MCF7_6.0_h_10.0_um

Organism: Homo sapiens
Source: Harmonizome dataset LINCS L1000 CMAP Signatures of Differentially Expressed Genes for Small Molecules
Set type: small molecule perturbation
Association: gene-small molecule associations by differential expression of gene following small molecule perturbation
Measurement: gene expression by L1000 assay

Increased expression (115):
- 1060P11.3
- AARS1 (alanyl-tRNA synthetase 1)
- ADA (adenosine deaminase)
- AKR1C3 (aldo-keto reductase family 1 member C3)
- ALDH1A1 (aldehyde dehydrogenase 1 family member A1)
- ARG2 (arginase 2)
- ARHGEF2 (Rho/Rac guanine nucleotide exchange factor 2)
- ASNS (asparagine synthetase (glutamine-hydrolyzing))
- ASPN (asporin)
- ATF3 (activating transcription factor 3)
- ATF4 (activating transcription factor 4)
- ATP2B1 (ATPase plasma membrane Ca2+ transporting 1)
- AZGP1 (alpha-2-glycoprotein 1, zinc-binding)
- BGN (biglycan)
- BHLHE40 (basic helix-loop-helix family member e40)
- BTG1 (BTG anti-proliferation factor 1)
- CARS1 (cysteinyl-tRNA synthetase 1)
- CBS (cystathionine beta-synthase)
- CFB (complement factor B)
- CHAC1 (ChaC glutathione specific gamma-glutamylcyclotransferase 1)
- CHN2 (chimerin 2)
- CLIC4 (CLIC family member 4)
- CPA3 (carboxypeptidase A3)
- DAPK1 (death associated protein kinase 1)
- DDIT3 (DNA damage inducible transcript 3)
- DDIT4 (DNA damage inducible transcript 4)
- DNAJC12 (DnaJ heat shock protein family (Hsp40) member C12)
- DUSP4 (dual specificity phosphatase 4)
- EIF4EBP1 (eukaryotic translation initiation factor 4E binding protein 1)
- EMX2 (empty spiracles homeobox 2)
- ETS2 (ETS proto-oncogene 2, transcription factor)
- FADS2 (fatty acid desaturase 2)
- FHL2 (four and a half LIM domains 2)
- FKBP11 (FKBP prolyl isomerase 11)
- FOXO3 (forkhead box O3)
- GARS1 (glycyl-tRNA synthetase 1)
- GAS7 (growth arrest specific 7)
- GDF15 (growth differentiation factor 15)
- GLUL (glutamate-ammonia ligase)
- GNA15 (G protein subunit alpha 15)
- GULP1 (GULP PTB domain containing engulfment adaptor 1)
- HBP1 (HMG-box transcription factor 1)
- HERPUD1 (homocysteine inducible ER protein with ubiquitin like domain 1)
- HLA-DQA1 (major histocompatibility complex, class II, DQ alpha 1)
- HMGCS1 (3-hydroxy-3-methylglutaryl-CoA synthase 1)
- HMOX1 (heme oxygenase 1)
- HSPA13 (heat shock protein family A (Hsp70) member 13)
- IER3 (immediate early response 3)
- IFITM1 (interferon induced transmembrane protein 1)
- IFITM3 (interferon induced transmembrane protein 3)
- IFRD1 (interferon related developmental regulator 1)
- IGF1R (insulin like growth factor 1 receptor)
- IGF2BP3 (insulin like growth factor 2 mRNA binding protein 3)
- IL17RB (interleukin 17 receptor B)
- INSIG1 (insulin induced gene 1)
- IRAG2 (inositol 1,4,5-triphosphate receptor associated 2)
- JUND (JunD proto-oncogene, AP-1 transcription factor subunit)
- KLF4 (KLF transcription factor 4)
- KLF6 (KLF transcription factor 6)
- KRT23 (keratin 23)
- LDLR (low density lipoprotein receptor)
- MAFF (MAF bZIP transcription factor F)
- MAP7 (microtubule associated protein 7)
- MCTP1 (multiple C2 and transmembrane domain containing 1)
- MED13L (mediator complex subunit 13L)
- MGLL (monoglyceride lipase)
- MMP7 (matrix metallopeptidase 7)
- MSMO1 (methylsterol monooxygenase 1)
- MTHFD2 (methylenetetrahydrofolate dehydrogenase (NADP+ dependent) 2, methenyltetrahydrofolate cyclohydrolase)
- MYC (MYC proto-oncogene, bHLH transcription factor)
- NFIL3 (nuclear factor, interleukin 3 regulated)
- NNMT (nicotinamide N-methyltransferase)
- NUPR1 (nuclear protein 1, transcriptional regulator)
- PCK2 (phosphoenolpyruvate carboxykinase 2, mitochondrial)
- PDGFC (platelet derived growth factor C)
- PELI1 (pellino E3 ubiquitin protein ligase 1)
- PHGDH (phosphoglycerate dehydrogenase)
- PROM1 (prominin 1)
- PSAT1 (phosphoserine aminotransferase 1)
- RASGRP1 (RAS guanyl releasing protein 1)
- RGCC (regulator of cell cycle)
- RGS1 (regulator of G protein signaling 1)
- RNASE1 (ribonuclease A family member 1, pancreatic)
- SAT1 (spermidine/spermine N1-acetyltransferase 1)
- SCD (stearoyl-CoA desaturase)
- SEL1L3 (SEL1L family member 3)
- SERPINB1 (serpin family B member 1)
- SHMT2 (serine hydroxymethyltransferase 2)
- SLC16A6 (solute carrier family 16 member 6)
- SLC38A2 (solute carrier family 38 member 2)
- SLC39A8 (solute carrier family 39 member 8)
- SLC3A2 (solute carrier family 3 member 2)
- SLC7A11 (solute carrier family 7 member 11)
- SMAD3 (SMAD family member 3)
- SOX4 (SRY-box transcription factor 4)
- SOX9 (SRY-box transcription factor 9)
- SQSTM1 (sequestosome 1)
- STC2 (stanniocalcin 2)
- SYT1 (synaptotagmin 1)
- TGIF1 (TGFB induced factor homeobox 1)
- THBS2 (thrombospondin 2)
- TIPARP (TCDD inducible poly(ADP-ribose) polymerase)
- TMPRSS3 (transmembrane serine protease 3)
- TNFAIP6 (TNF alpha induced protein 6)
- TNNT1 (troponin T1, slow skeletal type)
- TRDV3 (T cell receptor delta variable 3)
- TRIB3 (tribbles pseudokinase 3)
- TSC22D1 (TSC22 domain family member 1)
- TSC22D3 (TSC22 domain family member 3)
- TXNIP (thioredoxin interacting protein)
- WARS1 (tryptophanyl-tRNA synthetase 1)
- WIPI1 (WD repeat domain, phosphoinositide interacting 1)
- YARS1 (tyrosyl-tRNA synthetase 1)
- YBX3 (Y-box binding protein 3)
- ZFP36L1 (ZFP36 like 1 zinc finger CCCH-type)

Decreased expression (32):
ABCA8, B3GNT1, CA2, CALM1, CHGB, CTSZ, ENDOD1, FOS, GYS1, HOXC6, ID3, JMJD6, KIF14, LDHB, MAGEA12, MAGEA3, MAGEA6, MPPED2, MRPS2, NT5DC2, PKM, PLA2G15, PLBD1, PPIF, PRKCA,
PTDSS1, SCPEP1, SFRP1, SLPI, TBC1D9B, TFPI2, TMEM255A
